PDE6D
Homo sapiens, CM4AI KOLF21J CRISPRi Gene Perturbation Atlas, Harmonizome

Up-regulated genes (225):
ACSL1, ADH1A, AGPAT5, AHSG, ALOXE3, ALX1, ANKRD30B, APEH, APOBEC4, ARRDC2, ASB5, ASPA, ATP11C, B3GALT1, B3GNT8, BCL2L15, BTLA, BTNL2, C2orf66, CAPN9, CATSPERZ, CBLB, CCDC160, CCDC198, CCDC78,
CCL3L3, CD22, CD5, CDH17, CEACAM8, CENPN, CEP170, CES4A, CETP, CFAP65, CIMAP1B, CLEC19A, CMTM2, CPLANE2, CPSF4L, CRTAM, CRYBB3, CRYGD, CSAG3, CSNK2A2IP, CST6, CTF1, CYCS, CYP2C19, DMP1,
DMRT1, DMRTC1B, DNAH10, DSC1, DUSP29, ECM1, ELP6, EMP1, ENPP6, ENTHD1, EVPLL, F7, FAM111A, FCER1G, FCGR2A, FGF7, FOXA1, FOXA2, FRG2C, G6PC1, GBP5, GDF9, GIPC3, GJA4, GLRA3,
GOLGA6L7, GPR26, GPR4, GREM2, HES3, HMGCLL1, HNRNPD, HOOK1, HORMAD1, HPCAL1, HRH4, IL9R, IMPG2, ITIH3, ITIH4, ITIH6, JAM2, KASH5, KCNV1, KIF12, KIF2A, KIZ, KLHL33, KLK15, KLRK1,
LCN1, LDLRAD4, LGALS14, LHX2, LIX1, LOC102724877, LPAR5, LRIT3, LRRC8B, MALL, MB, MED26, MIXL1, MR1, MRPL41, MYL12A, NAF1, NAPSA, NDRG1, NKAIN4, NKPD1, NLRP3, NPIPB15, NPIPB5, NT5DC4,
NUP58, OPRL1, OR10A6, OR2AG2, OR2AJ1, OR2AT4, OR51M1, OR56A4, OSMR, OTUD6A, PARD6A, PATZ1, PCDHA8, PCDHB6, PCP2, PDZD9, PECAM1, PGAM4, PGM1, PIGZ, PIP5K1C, PKNOX1, PNMA6F, PNPLA1, POMC,
POU1F1, PRSS36, RASGRP3, RCVRN, RFX6, RHOJ, RNASE9, RNF227, RORC, RPL30, RPSA2, RTL5, SACK1A, SALL4, SCAI, SCAMP2, SCN3A, SEPTIN12, SFTA2, SFTPB, SH3TC2, SLA, SLC25A31, SLC35D3, SLC5A2,
SMIM10, SMYD1, SOAT2, SPDYE16, SPINK13, SPINT3, SPMAP1, SPOCK2, SPPL2B, SQOR, ST18, STAC3, SUMO2, TAF1L, TAFA3, TAS2R3, TAS2R31, TCAP, TEKTL1, TEX19, TEX36, TEX52, TG, THPO, TICAM1,
TMEM119, TMEM200C, TMEM40, TMEM86A, TMPRSS11A, TNKS, TPM1, TPTE2, TREX2, TRIM15, TRIM68, TRNP1, TSPAN8, TTC32, TTC9B, TUBA3E, TXNDC9, UBE2U, UTS2B, VAX2, VSIG10L2, WNT3A, YWHAQ, ZNF575, ZNF823
